Organism: Homo sapiens
Source: Harmonizome dataset CMAP Signatures of Differentially Expressed Genes for Small Molecules
Set type: small molecule perturbation
Association: gene-small molecule associations by differential expression of gene following small molecule perturbation
Measurement: gene expression by microarray

Increased expression (100):
PEX5L, RPS6KA2, TASL, ADAMTSL4, MCAM, PROX1, PDLIM4, GOLGA8A, SYNE3, GPR27, CLCA3P, THY1, RNF122, SLC2A5, NAG18, OASL, MYOZ1, FSCN3, TCP11L1, SIGLEC8, ADGRF5, UROD, ASIC3, CFAP410, SLC5A7,
NTM, TACR2, ADGRF1, TNFRSF10C, HOXB5, FN1, SLC16A3, NTRK3, RGS12, HDAC7, ATP2B3, MCM3AP, GIPR, LMO1, PDK1, FHL1, GRM1, MYOF, KANSL3, CNIH3, MAF, CD79B, NRG1, WSCD1, VIPR2,
CA5BP1, ADCK2, IGLL1, DBP, FGFR1, EPX, MATN1, CDK13, CPQ, FADS3, INKA2, QPCT, HLCS, ATP6V1B1, CACTIN, LRRN3, AIM2, MTA1, SAG, MUL1, DBT, CNKSR2, SH3BP2, VPS9D1, CRYBG2,
NTRK2, MRC2, BUB1, PTPN22, TSHR, TAS2R10, RAP2B, SEMA7A, KL, PI4K2A, RND1, CCDC87, MBL1P, RBM5, KCNN1, IGHG1, S100A9, RFXAP, VPS45, ACBD4, CACNA1D, EFR3B, YIF1B, LHB, DRD2

Decreased expression (99):
ABI3BP ABTB2 ACSF2 ADGRE5 ANKRD36 ASPSCR1 ATG16L1 ATP10D ATP6V0A4 C19orf73 CCNL2 CCP110 CDK3 CHRM3 CHST11 CIC CLUHP3 CORO2A CSTA DEAF1 ERCC4 ERN2 F2R FAM184A FBRS
FKBP5 FLJ11710 FOSL1 FUT1 GBF1 GMIP GNB1L GPR176 GTF3C5 H2BC4 H4C4 HOXC10 HOXC8 HSPA1L HYI IL17RA IRF6 KANSL1L KCNN4 LAMA5 LRIG1 MAGEA6 MAN2C1 MBTD1 MBTPS2
MEFV MICOS10P1 MMP2 MRPS18C MXD3 NCALD NDE1 NDUFAF7 PCDHB3 PER3 PHC1 PLEKHM2 PNPLA6 PRELID3A QTRT1 RAD54L2 RNF31 RNPEPL1 RUNDC3B SCAI SCARB1 SCRN3 SCUBE3 SERGEF SKIC2
SMPD2 SOX3 STXBP2 SULT4A1 SYCP2 TAGLN TDRD1 TIMM50 TLR5 TMUB2 TPCN1 TTC33 TUBA3C USB1 USP20 VASH1 VEZT VGF VPS33A ZNF286A ZNF480 ZNF696 ZNF701 ZNF767P

Gene list: benzylpenicillin-3577
